Signature: ANGIOTENSIN 2
Species: Rattus norvegicus
Database: PTMsigDB
Category: sites that change under a treatment, curated by PhosphoSitePlus

Proteins with sites that go up (4):
- Mapk1 (mitogen activated protein kinase 1): T183 up; Y185 up; PMID 16699171, 17240116, 19060905, 16139272, 20705914, 21097843 and 2 more
- Src (SRC proto-oncogene, non-receptor tyrosine kinase): Y419 up; PMID 18559349, 20029537
- Mapk3 (mitogen activated protein kinase 3): T203 up; Y205 up; PMID 16699171, 17240116, 19060905, 16139272, 21097843, 20659889 and 2 more
- Rela (RELA proto-oncogene, NF-kB subunit): S535 up; PMID 16960103, 17595324
